Gene list: DAPK1 knockdown 96h A549
Species: Homo sapiens
Database: Enrichr library L1000 Kinase and GPCR Perturbations
Set type: genes differentially expressed after knockdown, knockout, mutation or overexpression of the named gene
Resource: https://clue.io/

Up-regulated or higher (300):
ELSPBP1, CUL3, ACR, OR12D3, USP5, DRICH1, MRPL40, CPSF4, ZNF221, TBX5, GTPBP1, SYF2, GPR31, R3HCC1L, SIRT5, PGLYRP4, CDK13, ITSN2, RBM12, LOC100130741, EXOG, TMEM177, EOGT, CFAP70, TESPA1,
MAP1A, RPS6KB1, DLK2, PLXNB1, PAX5, YIPF4, ONECUT1, DPYSL4, XYLT1, IL4R, TEX11, UVRAG, KCNMB2, PDIA6, SNX13, SPACA1, MCM3AP, ASB1, SH2B2, TAF5L, NCKIPSD, IRS1, HCG4B, TBXA2R, GRIN2C,
PBX3, ADTRP, KCNA6, FOXO3, DRG1, FRYL, DUSP6, RUNDC3A, ZNF549, SNAPC4, STK38, SNX27, EPM2A, KIAA1654, ZIC4, DND1, PRR14L, UST, P2RY4, CRTAC1, KCNA10, EEA1, MATN1, FETUB, CYSLTR2,
MEA1, HNRNPA3, ATG5, YY2, ZNF614, HNF4A, FBXO11, ALDH1L1, CADM3, DGCR8, FSCN2, GHRHR, GPATCH2L, ACAN, SLC48A1, VSNL1, SYN2, GPR50, HCN4, FBXW10B, WDR7, PTPRO, CARD9, LOC100507164, NDUFAF7,
TAS2R9, KCNJ14, MAPK4, CPAP, RAB40A, LRRC8B, SECISBP2, CAT, GRM8, SLITRK2, BAHD1, THAP7, BRSK2, MMP1, PLXND1, IRGQ, URB1, C14ORF56, PLA2G4A, PARP8, MPIG6B, TGFBRAP1, WFDC8, UBE2B, YIPF3,
CASP2, KCNQ4, ADARB1, AFF1, SUMO4, GPR75, LUZP1, GRK6, DOP1B, WSCD2, HEYL, MAPKAPK5, MAGOH2P, LECT2, ZFTRAF1, TAF11, AAK1, H6PD, PGPEP1, ABCB11, ATXN7, ASIC2, CAPN2, EFCAB14, KIAA0753,
OR3A1, ZBTB39, AKAP9, SMG6, ZNF254, SLC9A6, CCT8L2, RNF39, TIMM8A, PGAP3, FBXO22, TMEM212, BTK, CCNJ, CLDN11, PPIB, CYP39A1, PLA2G12A, LINC01558, GPLD1, ZSCAN2, SPIN2A, NR3C1, RXRG, PPP4R2,
ERAP1, DCX, P2RX1, NPHP1, METAP2, KIR3DL1, KMT2D, LGALS8, H2BC15, ZNF696, ORC6, RETREG2, ETV1, LRRK1, THRA, TLK2, INHBC, HMBS, LAIR2, ZNF574, IL22, ACVR1B, CIRSR, PPARA, RXFP3,
C2CD3, BTBD7, DOP1A, ACOT11, OR7C1, FBXL18, SETMAR, UBR2, DNAJC28, EEF2KMT, CEACAM4, TRIP11, GPR17, IGHV5-78, TMEM63A, CHRM3, HIF1AN, SUPT7L, WNT3, VPS13D, TSHZ2, LMX1B, TAX1BP1, NTSR2, VPS54,
PIN1P1, TAF13, APOF, PHLPP1, NR6A1, EVI5, ZNF322P1, PSG7, CFHR2, RUNX1, ESS2, AOC4P, PSG1, RAPGEF3, RREB1, TCFL5, SENP7, CUL9, SSH3, CACNA1G, EGF, UBR5, MAGEB3, GPR27, ABCC10,
UTS2, USP46, FTSJ3, ABO, L2HGDH, MTFR1, TBX1, WBP2, PIK3R3, SPAST, PPARD, ABCA2, UBIAD1, MCM6, MCFD2, EIF4EBP2, PSG4, TET3, GABPB1-IT1, CAPN11, PTPRT, RRP12, TAAR5, MTOR, TTF2,
KIR3DS1, PPP6R1, IFT54, VPS13B, MINDY2, KCNN3, LRRN2, BMP3, XIAP, SERPINA10, ABCG5, F11, CNOT4, PLAA, NF1, C5AR2, LRAT, RPS6, TACR3, KLHDC3, LRRTM2, ITPKB, SIK2, CDK18, NEU2

Down-regulated or lower (300):
ABCB4, ABCB7, ABCB8, ACOT8, ACTR1A, AFDN, AKAP4, AKR1A1, AKR1B1, AKR7A2, ANAPC1, ANP32CP, ANXA2P1, APBB1, APOO, APPL2, ARFRP1, ARHGAP26, ASF1B, ATP5F1B, ATP5F1C, ATP5MC3, ATP5PO, ATP8B3, B3GALT5,
B9D2, BAIAP2, BCL3, BHLHE40, BIRC5, BMP8B, BOLA1, BRMS1, C11ORF48, CABP5, CACNA1E, CACNG1, CARS2, CBX8, CCDC57, CD2, CD320, CDC20, CDC25B, CDCA8, CDK16, CDKL2, CFAP74, CHRNA6, CIAPIN1,
CLUL1, CMC2, COL19A1, COPS6, COQ6, COTL1, COX8A, CRYBA1, CRYGA, CTNS, CUBN, CYP2A7P1, DCAF15, DDX39A, DDX51, DNAJC22, DNAL4, DNM2, DSTN, DSTNP2, DUS2, EEF1AKMT2, EEF1G, EFNA4, EGOT,
EHMT1, EIF2B1, EIF2B2, ELAC2, ELOA2, EML3, ENTPD2, EPHX3, EVI2B, FAM110D, FANCC, FAU, FBXL15, FOXD3, FOXL1, FRG1, FZR1, GABARAP, GADD45GIP1, GALK1, GCM1, GDF15, GK2, GLB1L, GLRA1,
GNAS, GPR135, GPR25, GPRIN2, GRPEL1, GSC2, H2BC11, HCRTR1, HES2, HGH1, HMGB3P1, HOXD10, HOXD12, HPRT1, HSPA6, HSPBP1, HTR1D, IDH3B, IL17RC, IQGAP2, IRGC, ISCU, ITGAE, ITGAL, JPT1,
JPT2, KATNA1, KBTBD2, KHDRBS3, KHK, KIFC3, KLF12, KLK15, KPNA2, LAMA2, LBX1, LCMT1, LETM1, LIG3, LOC100507284, LOC57399, LRRC20, LSM4, LY9, MADCAM1, MFSD12, MLEC, MLL4, MROH9, MRPL12,
MRPS18A, MRPS30, MTNAP1, MUSK, MVK, MVP, MYCNOS, MYF6, MYH15, NAAA, NDC1, NDE1, NFRKB, NFS1, NIN, NIPSNAP1, NPBWR2, NSFL1C, NUP85, OAS1, OAZ1, OGG1, OPRL1, OPRM1, OR10C1,
OR7E19P, OXA1L, P2RX2, P2RY10, PANK4, PARD3, PBOV1, PCDHA3, PCF11, PCIF1, PDCD2, PDE11A, PEPD, PFDN1, PFKFB4, PGK2, PIK3C2G, PIP5K1A, PITPNM1, PKMYT1, PLEKHH3, PLIN2, PLK1, PLSCR1, POLM,
POMT1, PPIEL, PPP1CC, PPP1R2C, PPP2CB, PPP2R2D, PPY2P, PRELID3B, PRM1, PRNP, PRPS1L1, PSMA7, PSMB1, PTPA, PTTG3P, PYGL, PYGO1, PZP, R3HCC1, RAD9A, RASAL2, RBM12B-AS1, RBMXL2, RCAN3, RNASEH2A,
RNF126, RPL30, RPS20, RPS29, S100A4, SCARB1, SCGB2A1, SDHB, SELENOF, SELPLG, SETD1A, SFSWAP, SIGIRR, SLC4A4, SLC6A15, SLC7A4, SLC7A7, SNRPB, SNRPD2, SNTB2, SNX6, SOX12, SOX30, SP140, SP3P,
SPEF1, SPINT2, STK16, STX10, SURF1, SVEP1, SYNGR3, TADA3, TAPT1, TAX1BP3, TBL1Y, TBXAS1, TEX261, TEX264, THRAP3, TIAL1, TK2, TLR6, TMEM222, TMEM238L, TNS2, TPM1, TPT1, TRAF3, TREX1,
TRIM46, TRMT11, TRPC4AP, TSKS, TSPAN4, TSPAN9, TTC23, TUBA3D, TXNRD1, UBB, UBR7, ULK1, USP21, USP3, VRK3, WASHC4, WDR55, WDR74, XCR1, ZBP1, ZDHHC18, ZFP36L1, ZNF3, ZNF41, ZNF484
